Organism: Mus musculus (genes given as human orthologs)
Source: ChEA3 benchmark signatures
Content: genes that go down after a single transcription factor is knocked out, knocked down or overexpressed (GEO study)

Genes (82):
INPP5F, GUCY1A1, MATN2, UGCG, IGF1R, SATB1, NDRG3, PIP4K2A, FRMD6, ITK, EVL, ARHGAP20, SLC35D1, GRAMD1B, IRF4, NXPE3, TUBB2B, CYRIA, ARHGEF3, HDAC9, TTC28, CCR7, ADAMTS6, KDM5D, PIK3IP1,
MIR339, NTN4, TUBB2A, LRIG1, KRTAP5-2, RASSF2, IL6ST, PDE7A, SIDT1, DDX3Y, TCF7, SRY, NSG2, KRTAP17-1, RNA28S5, EPHX1, ID3, SSBP2, UTY, QSER1, IKZF1, BACH2, PATJ, RGS2, CD9,
ATP1B1, IFT80, IPCEF1, FOXP1, RNF167, SH3BP2, LMO4, TBC1D4, ENO3, RAB3IP, MALAT1, SP140, ST8SIA6, GRAMD1A, LEF1, DGKA, ST8SIA1, ST6GAL1, SLC29A1, PARP8, SELL, SPRY1, HDAC7, SLC28A2, ITM2A,
KCNE4, AFF3, TTC3, DUSP10, SMC6, HMGA1, GPR83

Experiment: BCL6 KO MOUSE GSE40493 CREEDSID GENE 2772 DOWN
